Organism: Homo sapiens
Source: ChEA3 benchmark signatures
Content: genes that go down after a single transcription factor is knocked out, knocked down or overexpressed (GEO study)

Genes (300):
NQO1, ZNF275, PLIN2, CCL25, IL18, SLC16A5, KCNH6, NOP16, GAMT, SCO1, DHRS7, NOP2, TIMMDC1, MYBPC2, RIPK1, MAGED1, STX6, CDCP1, NMI, DOCK6, NASP, TNFSF14, ABTB1, NPIPB5, CCL17,
ZNF385A, CRTAP, MAGEF1, ANKRD49, ZNF483, LTBR, TYROBP, POGLUT1, ZBTB42, NAAA, NEUROG2, CCDC24, LMNB2, GSS, S100A10, ADAM15, ZFAND1, PARP3, PDSS1, EEF1AKMT3, EMP3, KHNYN, HPSE, IL10, IFIT1,
NAXE, SLC19A1, SNORD100, RIPOR1, CYP20A1, NOTCH1, ISYNA1, SNAPC2, CAMK2B, QPRT, CMBL, FDXR, SNORA24, UTP14A, DBN1, KLHL42, ANKRD10, GOLGA6L6, MIB2, COLGALT1, STING1, CYFIP1, ECHDC3, MOB1B, TSPAN17,
NETO2, CREB1, ZNF143, NSMF, GSE1, IFI6, RHPN2, HSH2D, IFRD1, ITM2A, RPP40, INIP, JMJD1C, GLIPR2, TSGA10, ATP2A2, SRM, PROCR, CD151, HSD17B7P2, RPS6KA4, APOBEC3H, ARF3, UBR4, SP3,
MAT2A, SGSH, ZNF549, NDST1, CORO1A, MAP2K2, SERPINB6, PGAP2, MSRB2, ITPR3, POLR1E, SMIM14, XIST, BRPF3, IFITM3, EVA1B, MYD88, POMGNT1, POGLUT3, BLZF1, GRWD1, FARSB, ACY3, AOC1, MCMDC2,
SLC18B1, LRG1, BAZ1A, ESRRA, USP16, IMPA2, SLC27A1, INKA2, H2BC21, STRN3, STEAP3, CMSS1, NME3, ROCK2, LYSMD2, KIF18A, PON2, PUS1, VWCE, ODC1, FAT1, WDR75, LGALS9, DECR2, ACP5,
TMEM167A, APH1B, H1-2, NUDT14, XPNPEP3, PDCD7, PAPSS2, H2AC20, DDX18, GART, TBC1D10C, EEF2KMT, HDDC2, NOL6, ZNF260, PSTPIP1, CHPT1, CHCHD10, CDC42SE1, NAPSB, LYAR, TSPO, ZNF394, NIFK, YWHAE,
FAM43A, PRKX, PDE4C, PRELID3B, CITED2, DHX34, RPL29, NPM3, AP3M2, SLC44A4, THOC6, HELZ2, RNF135, NME4, CRK, DMC1, MAP3K3, PYCR2, LIPT1, CACNB3, BRAT1, TRIM6, SPSB2, CCDC102A, CLIC6,
PLSCR3, TPI1, SLC16A9, FCGRT, GJC1, RABEPK, CYB5R2, PLIN5, SNCA, NKG7, SPATA20, LYSMD4, CEL, ZNF326, RELCH, ZC3H4, ACSM3, NSG2, DENND5A, LTV1, IKZF3, CTTN, N4BP2, HPDL, CXCL9,
MNS1, FAM133B, LILRB1, PPM1F, SLC66A3, DENND2D, MBOAT7, ADI1, SNHG1, POLR3G, NUCKS1, RPAP2, TMEM127, CT45A5, ITIH5, METTL9, PYCARD, UPF3B, S100A11, TLCD5, D2HGDH, VTRNA2-1, ZNF641, RPP25L, B4GALT2,
NPHP3, CMTM3, SPEN, RRP12, SHC1, AGPAT2, SEM1, NRIP1, DCAF16, CERS5, FAM53B, MFSD6, CERCAM, LRRC42, INO80D, LY6E, PTGES3L-AARSD1, MTHFS, IFNGR2, PIEZO1, TNFRSF11B, DTWD2, DDX51, OAZ2, FAM3A,
VRK2, TRO, MYC, LPAR5, S100A6, DCXR, GDF15, PHLDA3, SELENOI, TANK, SELENOM, PSMD8, ITGAM, SMG1, DDIT4, H2BC8, GPX7, PPIB, PUS7, IFI35, PPRC1, POLR3H, BIRC3, GAL3ST4, SGSM2

Experiment: SP3 KD HUMAN GSE50588 CREEDSID GENE 2787 DOWN
